Organism: Homo sapiens
Source: Enrichr library LINCS L1000 Chem Pert
Set type: genes differentially expressed after treatment with a drug or compound
Resource: https://clue.io/

Up-regulated or higher (65):
- LOXL1 (lysyl oxidase like 1)
- CHRDL1 (chordin like 1)
- DTX2 (deltex E3 ubiquitin ligase 2)
- TBC1D1 (TBC1 domain family member 1)
- CLPX (caseinolytic mitochondrial matrix peptidase chaperone subunit X)
- NOTCH1 (notch receptor 1)
- COQ8A (coenzyme Q8A)
- PIGF (phosphatidylinositol glycan anchor biosynthesis class F)
- FRS2 (fibroblast growth factor receptor substrate 2)
- ARHGAP33 (Rho GTPase activating protein 33)
- HBB (hemoglobin subunit beta)
- C5 (complement C5)
- CPA2 (carboxypeptidase A2)
- CYTH1 (cytohesin 1)
- CLTA (clathrin light chain A)
- NQO2 (N-ribosyldihydronicotinamide:quinone dehydrogenase 2)
- APBB2 (amyloid beta precursor protein binding family B member 2)
- ZWINT (ZW10 interacting kinetochore protein)
- ADCY9 (adenylate cyclase 9)
- NIT1 (nitrilase 1)
- AMDHD2 (amidohydrolase domain containing 2)
- NPDC1 (neural proliferation, differentiation and control 1)
- FOSL2 (FOS like 2, AP-1 transcription factor subunit)
- STAMBP (STAM binding protein)
- HSPH1 (heat shock protein family H (Hsp110) member 1)
- GNB5 (G protein subunit beta 5)
- CTRB2 (chymotrypsinogen B2)
- DSG2 (desmoglein 2)
- EP400 (E1A binding protein p400)
- HEMK1 (HemK methyltransferase 1, mitochondrial release factors N(5)-glutamine)
- DCAF11 (DDB1 and CUL4 associated factor 11)
- ZXDB (zinc finger X-linked duplicated B)
- FSHB (follicle stimulating hormone subunit beta)
- EIF5A (eukaryotic translation initiation factor 5A)
- ADCK2 (aarF domain containing kinase 2)
- GNAI3 (G protein subunit alpha i3)
- NAXD (NAD(P)HX dehydratase)
- GAPDH (glyceraldehyde-3-phosphate dehydrogenase)
- TNK2 (tyrosine kinase non receptor 2)
- DEFB1 (defensin beta 1)
- CLCNKB (chloride voltage-gated channel Kb)
- NPM1 (nucleophosmin 1)
- BATF (basic leucine zipper ATF-like transcription factor)
- ZXDC (ZXD family zinc finger C)
- CDH3 (cadherin 3)
- CD33 (CD33 molecule)
- CLOCK (clock circadian regulator)
- COX7C (cytochrome c oxidase subunit 7C)
- CBFA2T2 (CBFA2/RUNX1 partner transcriptional co-repressor 2)
- ZWILCH (zwilch kinetochore protein)
- DBP (D-box binding PAR bZIP transcription factor)
- TCP10L3 (t-complex 10 like 3 (pseudogene))
- XK (X-linked Kx blood group antigen, Kell and VPS13A binding protein)
- CA12 (carbonic anhydrase 12)
- GNG5 (G protein subunit gamma 5)
- ADGRG1 (adhesion G protein-coupled receptor G1)
- CLEC7A (C-type lectin domain containing 7A)
- MTHFD2 (methylenetetrahydrofolate dehydrogenase (NADP+ dependent) 2, methenyltetrahydrofolate cyclohydrolase)
- CYP1A2 (cytochrome P450 family 1 subfamily A member 2)
- AP2S1 (adaptor related protein complex 2 subunit sigma 1)
- CIZ1 (CDKN1A interacting zinc finger protein 1)
- ARHGAP28 (Rho GTPase activating protein 28)
- CACYBP (calcyclin binding protein)
- DOCK6 (dedicator of cytokinesis 6)
- DLGAP4 (DLG associated protein 4)

Down-regulated or lower (25):
- DHRS9 (dehydrogenase/reductase 9)
- PUS7L (pseudouridine synthase 7 like)
- HOMER2 (homer scaffold protein 2)
- AURKA (aurora kinase A)
- PIN1 (peptidylprolyl cis/trans isomerase, NIMA-interacting 1)
- CDC14B (cell division cycle 14B)
- ARG2 (arginase 2)
- GLRX (glutaredoxin)
- NIPSNAP1 (nipsnap homolog 1)
- DCAF6 (DDB1 and CUL4 associated factor 6)
- SH3BP5 (SH3 domain binding protein 5)
- TATDN2 (TatD DNase domain containing 2)
- HLA-DMA (major histocompatibility complex, class II, DM alpha)
- F11R (F11 receptor)
- RETREG2 (reticulophagy regulator family member 2)
- AVL9 (AVL9 cell migration associated)
- BHMT2 (betaine--homocysteine S-methyltransferase 2)
- HLA-DRA (major histocompatibility complex, class II, DR alpha)
- DYNLL1 (dynein light chain LC8-type 1)
- ZNF10 (zinc finger protein 10)
- SESN1 (sestrin 1)
- ENPP1 (ectonucleotide pyrophosphatase/phosphodiesterase 1)
- TMEM230 (transmembrane protein 230)
- APOC4 (apolipoprotein C4)
- ASGR2 (asialoglycoprotein receptor 2)

Set: CPC004 HCC515 6H-sertraline hydrochloride-10.0
